# Hydroxychloroquine Inhibits Trained Immunity GSE159678 1

Organism: Homo sapiens
Source: Enrichr library RNAseq Automatic GEO Signatures Human
Set type: genes differentially expressed between conditions of a GEO RNA-seq study

Up-regulated or higher (249):
ACAA1, ACAP1, ADAM19, ADD3, AGTPBP1, AL078584.1, APOBEC3C, ARHGAP1, ARHGAP15, ARHGEF3, ARMH2, ASGR2, ATP2B4, BIN2, BST1, C11orf21, C16orf54, C19orf38, C1RL, CAMK2G, CAPN2, CARS2, CASP8, CBFA2T3, CCDC69,
CCDC88B, CCND3, CD300A, CD33, CD55, CDA, CDKN2D, CEACAM4, CEMIP2, CERKL, CFD, CFP, CHST15, CIDEB, CLTCL1, CLU, CORO2A, CR1, CRACR2A, CREB5, CRIP1, CRISPLD2, CSTA, CTB-133G6.1, CX3CR1,
CXCR2, DDIAS, DENND10, DENND3, DGAT2, DGKD, DGKG, DOCK8, DUSP7, DYSF, E2F2, ECE1, EIF4E3, EMB, ENTPD1, ERICH1, ERP29, EXT1, F13A1, F5, FAM124B, FAM157A, FGF23, FGR, FLOT2,
FPR1, FPR2, FRAT1, FRAT2, FRMD3, FYN, GALNT3, GCA, GIMAP1, GIMAP7, GLT1D1, GMFG, GPR27, GTF2IP20, HDAC4, HEBP2, HELZ, HHEX, HK3, HMGB2, HP, ICAM2, ICAM3, IFFO2, IFITM2,
IGFBP7, IL17RA, IMPA2, IPCEF1, IRAG1, IRAG2, ITGA4, ITGAM, JAK3, KLF2, LIMD2, LMNB1, LTB4R, MAP2K6, MAPK14, MBOAT1, MCTP2, MED13L, MEFV, MEGF9, MICAL2, MINDY1, MKI67, MMP17, MNDA,
MPIG6B, MPP7, MPPE1, MPZL2, MSRB1, MT1F, MTARC1, MTMR11, MXD3, MYADM, NACC2, NBEAL2, NEDD9, NFE2, NHSL2, NLRP1, NLRP12, NRGN, NUDT16L2P, NUDT19, NUP210, P2RX1, P2RY13, PABIR2, PADI2,
PADI4, PELI2, PGM1, PHF21A, PIK3CD, PIK3CG, PLAC8, PLBD1, PLCL2, PPP2R5A, PRAM1, PRKAR2B, PSD4, PTEN, PTK2B, PXN, PXYLP1, RAB27A, RAB44, RAC2, RALGAPA2, RAP1GAP2, RASGRP2, RASGRP4, RGS2,
RGS3, RHOB, RIPOR2, RNASE2, RNF149, RP11-206L10.2, RP11-317B3.2, RPS9, S100A12, S100A8, S100A9, S100P, S1PR3, SCLT1, SELL, SELPLG, SERPINB1, SH2D3C, SHROOM1, SIAE, SLC16A7, SLC22A31, SLC24A4, SLC2A9, SLC40A1,
SLC44A2, SLC9A7P1, SLITRK4, SMAD1, SMARCD3, SNX21, SNX32, SPARC, SPECC1, SPIDR, SPTLC2, SRD5A1, SSH2, STING1, STK17B, STK38, STK39, STN1, STX16, SULF2, SULT1A1, SULT1A4, SUSD1, SYNE1, SYNE3,
TCHP, TESC, TMEM131L, TMEM154, TMEM256-PLSCR3, TMEM71, TMEM91, TMPO, TMTC2, TNFSF10, TRAF3IP3, TREM1, TREML2, TRIM7, TSC22D3, TSPAN32, TUBA4A, TUBB1, TXNIP, VCAN, VCL, VILL, VNN2, XKR8

Down-regulated or lower (250):
A4GALT, ABCC1, ABHD12, AC003080.4, ACE, ACP5, ADA, ADAM12, ADAMDEC1, AGAP3, AHRR, AK8, AKT1S1, ALDH1A2, ALPK2, ARHGAP10, ARHGAP22, ARHGAP31, ATP6AP1, ATP6V1F, ATP6V1H, AVPI1, BAIAP2, BBS4, BCAP31,
BMAL2, BTG3, C10orf55, C3, CBR3, CCL2, CCL22, CCL24, CCL3, CCL4, CCL4L2, CCL7, CCR7, CCRL2, CD276, CD59, CD81, CDCP1, CELSR1, CH17-472G23.4, CH507-9B2.1, CHST11, CLDN23, CNOT12, COA7,
COL6A1, COXFA4L3, CPM, CRLF2, CTNS, CTSB, CTSL, CTTNBP2NL, CXCL2, CXCL3, CXCL5, CYB561A3, DGCR8, DLL1, DNAH17, DNAJB5, DNAJC5B, DNER, DOCK3, DOCK4, DUSP10, DUSP16, EHF, ENG, ENOSF1,
EPB41L1, FABP5P7, FJX1, FLRT2, FMNL3, FPR3, FTH1, GAS2L3, GGA1, GNA12, GORAB, GPNMB, GPR157, GPR183, GPR68, GPX3, GSDME, HLA-DPA3, HRH1, HSD17B14, ICAM1, ICOSLG, ID3, IER3, IFT122,
IL4I1, INSM1, ITGAE, ITGAV, JAKMIP2, KCNJ5-AS1, KCTD7, KDM2B, KIFC3, KYNU, LACC1, LAD1, LAMB3, LAMP3, LGMN, LGMNP1, LHFPL2, LPL, LPXN, MAPK13, MCRIP2, MEP1A, MET, MICALL2, MITF,
MMP14, MMP19, MMP9, MNMIP1, MRAS, MRC1, MRC2, MRPS6, MYO1E, NCEH1, NCR3LG1, NCS1, NECTIN4, NFE2L1, NPR1, NR4A3, NRIP3, NRP1, NRP2, NTAN1, OLR1, OSGIN1, PDE4DIP, PDPN, PDXDC1,
PHACTR1, PHLDA1, PI4K2A, PIK3R5, PIR, PLA2G7, PLAU, PLBD2, PLEKHM2, PLPP3, PLXNA1, PMFBP1, PMP22, PPARD, PPIP5K1, PRPF40B, PXDC1, RAB13, RAB42, RAB7B, RALGDS, RAMP1, RAPGEF1, RASAL1, RASAL2,
RASGRP3, RGS12, RNF121, RPS6KA2, RTL5, S1PR2, SDC2, SDC4, SDS, SEMA6B, SETDB2, SGPP2, SHB, SLAMF8, SLC11A2, SLC16A10, SLC1A2, SLC23A2, SLC25A19, SLC38A7, SLC3A2, SLC41A2, SLC43A3, SLC5A3, SLC7A11,
SLC8B1, SLC9A7, SLCO2B1, SMAD7, SNHG28, SNX8, SNX9, SOD2, SPATC1, SPHK1, SPIRE1, SPP1, SPR, SPRED2, SQSTM1, ST3GAL1, STARD13, STEAP3, STX4, SUSD6, SYT17, TBC1D17, TDRD6, TGIF1, TMEM138,
TMEM273, TMEM51, TMEM52B, TMEM53, TNS3, TPRA1, TRAF1, TRAF3, TRIP10, TTLL4, TULP3, UBD, UNC13B, VAC14, VEGFB, VPS37C, WI2-1896O14.1, WNT5A, ZBTB46, ZC3H12C, ZCCHC14, ZNF219, ZNF469, ZNF649, ZSWIM4

Study: GSE159678
